# PLEKHG4B

Organism: Homo sapiens
Source: CM4AI KOLF21J CRISPRi Gene Perturbation Atlas, Harmonizome

Up-regulated genes (278):
DLX4, IL32, SNX29, MSX2, FOXN4, ODAD1, COXFA4L3, CCDC38, MTMR7, NDUFS4, RAMP3, CCNB3, ZFPM1, SMAGP, PIWIL3, ARGFX, KLHL42, SYNPO2L, SLC28A1, SPRR2F, MYH7B, SC5D, SPAG8, RPSA, FOXD1,
LRRC43, CLEC20A, ANAPC2, FAM240A, DHX34, PRELP, PAGE4, ZNF581, EXOC2, CD48, C1QTNF7, APC, CLCNKB, NFS1, SGCG, TOMT, RSPH4A, CD6, THTPA, DEFB131B, ZIC5, MAT1A, TNFRSF6B, REV1, MYBL1,
SCGB3A1, PRSS53, TSHR, SPX, LOC124903233, GUCY1A1, MFAP5, CDH22, GOLGA6C, PCGF6, BTNL8, NTNG2, RTF1, FLRT3, RASA1, NTN4, ORM2, RAD54L2, POLR2L, C10orf90, MXD4, H2AC4, WDR4, UBR1, LRRC24,
LAD1, GH2, CPA3, CAVIN2, TCHH, GPR26, GABRB1, H1-6, FNDC8, CFAP141, LARP4, GLRB, PLEKHF2, SMIM30, ASB5, TIMD4, EMILIN1, RPRD1B, ZIC4, SLC22A25, ASB4, CCR9, SPMAP2, CD96, BTG4,
HNF1A, CAPN14, ZNF207, LAMP3, NDRG1, SSX1, ASAH2, YIPF3, PDCD2, CALML5, AOC1, SPATA13, LATS1, CRHR1, LRRC71, SLC11A2, DNAJC5G, AGXT2, TRIML1, DDX54, DRC1, FBXL8, CD53, DNMBP, IL20RB,
FIMP1, FZR1, ZNF467, RGS8, C1orf174, RS1, GPR132, SLC36A1, PTGER1, PPP1R14D, PCDHB10, HEY1, GPAT2, GALNT5, PRSS21, VSIG10, SLFN11, TSPAN1, CT55, NRBP2, NAPSA, SPACA4, RDH16, CSNK2A3, SLC16A11,
PCDH19, ITIH2, OR2A7, SYNDIG1, PLEKHO2, C22orf15, KLK11, SINHCAF, AIF1L, EBI3, AQP7, CES3, GGN, RD3, CIDEA, PWWP3A, MESP1, KCNC3, CAMK2B, FZD9, FKBP1C, DBH, TBC1D3L, TRPV5, MED28,
SCUBE2, SIGLEC15, CFAP65, DLL4, ZCCHC7, OPRK1, CFH, SRP54, KRT12, SH3TC2, SMPD1, MAB21L3, PGBDF, ART4, GJA10, DYDC1, RNF138, OOSP3, FAM13A, PCDHA3, NSDHL, H2BK1, PLA2G4E, CA7, TRIM63,
DRP2, HLA-DQA1, PCDHGA11, ZNF469, LSM8, HMX3, CRYBB3, UNCX, CCDC198, ZNF689, HMGB4, MRPL17, DAB2, SOX3, MSANTD4, MSX1, UPK1A, CCDC110, ZBTB49, GCOM1, MYOT, SGTA, CRYGA, NBPF8, SHE,
SLC4A2, DNAH12, CYP26B1, LYZL1, ZNF662, TPD52L1, PKD2L1, CENPE, CCDC78, NCBP1, CCDC158, PTH2, LRRC38, CUTC, CD1C, SMCO1, SERBP1, SFTA2, DLG2, SLC37A2, NXPH2, OR7D2, AVPR1B, SP100, PHAX,
PDCD1LG2, EBAG9, CT45A10, NPIPA2, TMEM217, OSGIN1, PRSS36, NME2, NXPH3, SERPINB2, GIPC3, CPB1, TRIM58, DSG1, FH, JAKMIP1, MC5R, C8orf74, HMGCLL1, OR2Z1, CCDC190, PDE7B, TRAFD1, UNC93A, NPFFR1,
DMRTC2, FGL2, TRAPPC3L
